Organism: Homo sapiens
Source: Enrichr library LINCS L1000 Chem Pert
Set type: genes differentially expressed after treatment with a drug or compound
Resource: https://clue.io/

Up-regulated or higher (32):
- PLCB4 (phospholipase C beta 4)
- IGFBP7 (insulin like growth factor binding protein 7)
- HMGCS2 (3-hydroxy-3-methylglutaryl-CoA synthase 2)
- PXDN (peroxidasin)
- MAN1A1 (mannosidase alpha class 1A member 1)
- RGS5 (regulator of G protein signaling 5)
- TOB1 (transducer of ERBB2, 1)
- AKR1C1 (aldo-keto reductase family 1 member C1)
- LSM5 (LSM5 homolog, U6 small nuclear RNA and mRNA degradation associated)
- TTN (titin)
- GALNT3 (polypeptide N-acetylgalactosaminyltransferase 3)
- GPX2 (glutathione peroxidase 2)
- NR2F2 (nuclear receptor subfamily 2 group F member 2)
- WASHC4 (WASH complex subunit 4)
- RFX5 (regulatory factor X5)
- SPON1 (spondin 1)
- CIAPIN1 (cytokine induced apoptosis inhibitor 1)
- PLPP3 (phospholipid phosphatase 3)
- GREM1 (gremlin 1, DAN family BMP antagonist)
- EPHB2 (EPH receptor B2)
- CYCS (cytochrome c, somatic)
- EFR3A (EFR3 homolog A)
- PLAGL1 (PLAG1 like zinc finger 1)
- RHOBTB3 (Rho related BTB domain containing 3)
- GATM (glycine amidinotransferase)
- RXYLT1 (ribitol xylosyltransferase 1)
- SRGN (serglycin)
- ACSL1 (acyl-CoA synthetase long chain family member 1)
- AGL (amylo-alpha-1,6-glucosidase and 4-alpha-glucanotransferase)
- DNAJA3 (DnaJ heat shock protein family (Hsp40) member A3)
- PLA2G2A (phospholipase A2 group IIA)
- ZNF652 (zinc finger protein 652)

Down-regulated or lower (41):
- SPP1 (secreted phosphoprotein 1)
- DUSP5 (dual specificity phosphatase 5)
- WDR1 (WD repeat domain 1)
- TPM1 (tropomyosin 1)
- FABP1 (fatty acid binding protein 1)
- GPRC5A (G protein-coupled receptor class C group 5 member A)
- MRPS16 (mitochondrial ribosomal protein S16)
- DKK1 (dickkopf Wnt signaling pathway inhibitor 1)
- SERPINE1 (serpin family E member 1)
- H1-2 (H1.2 linker histone, cluster member)
- HSPB1 (heat shock protein family B (small) member 1)
- AOC1 (amine oxidase copper containing 1)
- FHL2 (four and a half LIM domains 2)
- EMP1 (epithelial membrane protein 1)
- CXCL8 (C-X-C motif chemokine ligand 8)
- PRSS8 (serine protease 8)
- JUN (Jun proto-oncogene, AP-1 transcription factor subunit)
- PRKCD (protein kinase C delta)
- RBPMS (RNA binding protein, mRNA processing factor)
- PTGS1 (prostaglandin-endoperoxide synthase 1)
- CCN1 (cellular communication network factor 1)
- EFNA1 (ephrin A1)
- CCN2 (cellular communication network factor 2)
- CLIC5 (CLIC family member 5)
- CAMK2N1 (calcium/calmodulin dependent protein kinase II inhibitor 1)
- TM4SF1 (transmembrane 4 L six family member 1)
- ACSL4 (acyl-CoA synthetase long chain family member 4)
- SAT1 (spermidine/spermine N1-acetyltransferase 1)
- OBSL1 (obscurin like cytoskeletal adaptor 1)
- TAX1BP3 (Tax1 binding protein 3)
- SLC4A7 (solute carrier family 4 member 7)
- DEPP1 (DEPP autophagy regulator 1)
- ATF3 (activating transcription factor 3)
- SDC4 (syndecan 4)
- APP (amyloid beta precursor protein)
- FLNA (filamin A)
- INAVA (innate immunity activator)
- CAB39 (calcium binding protein 39)
- WEE1 (WEE1 G2 checkpoint kinase)
- F2RL1 (F2R like trypsin receptor 1)
- DEFB1 (defensin beta 1)

Gene set: LJP005 SKBR3 24H-dasatinib-0.37
